Organism: Homo sapiens
Source: Harmonizome dataset Tahoe Therapeutics Tahoe 100M Perturbation Atlas
Set type: drug perturbation
Association: gene-drug perturbation associations by differential expression of gene following drug perturbation
Measurement: gene expression by RNA-seq

Increased expression (100):
- COL6A3 (collagen type VI alpha 3 chain)
- ARRDC3 (arrestin domain containing 3)
- NAMPT (nicotinamide phosphoribosyltransferase)
- B2M (beta-2-microglobulin)
- ESYT2 (extended synaptotagmin 2)
- COL5A2 (collagen type V alpha 2 chain)
- KLF7 (KLF transcription factor 7)
- WSB1 (WD repeat and SOCS box containing 1)
- P4HA1 (prolyl 4-hydroxylase subunit alpha 1)
- COL1A2 (collagen type I alpha 2 chain)
- ADM (adrenomedullin)
- CALR (calreticulin)
- MYH9 (myosin heavy chain 9)
- OGA (O-GlcNAcase)
- HSPA5 (heat shock protein family A (Hsp70) member 5)
- TENT5A (terminal nucleotidyltransferase 5A)
- KCNMA1 (potassium calcium-activated channel subfamily M alpha 1)
- TRA2A (transformer 2 alpha homolog)
- HIF1A (hypoxia inducible factor 1 subunit alpha)
- DSCAM (DS cell adhesion molecule)
- HOOK2 (hook microtubule tethering protein 2)
- ZNF292 (zinc finger protein 292)
- MEF2A (myocyte enhancer factor 2A)
- RAB1A (RAB1A, member RAS oncogene family)
- UBE2H (ubiquitin conjugating enzyme E2 H)
- CANX (calnexin)
- HSP90B1 (heat shock protein 90 beta family member 1)
- SOD2 (superoxide dismutase 2)
- ELL2 (elongation factor for RNA polymerase II 2)
- P4HA2 (prolyl 4-hydroxylase subunit alpha 2)
- SCD (stearoyl-CoA desaturase)
- SMAD3 (SMAD family member 3)
- ERO1A (endoplasmic reticulum oxidoreductase 1 alpha)
- MYOF (myoferlin)
- USP48 (ubiquitin specific peptidase 48)
- KDM6A (lysine demethylase 6A)
- COL1A1 (collagen type I alpha 1 chain)
- ZBTB20 (zinc finger and BTB domain containing 20)
- ITGB1 (integrin subunit beta 1)
- ANXA2 (annexin A2)
- COG5 (component of oligomeric golgi complex 5)
- PAG1 (phosphoprotein membrane anchor with glycosphingolipid microdomains 1)
- FAM13A (family with sequence similarity 13 member A)
- UBA6 (ubiquitin like modifier activating enzyme 6)
- NRXN3 (neurexin 3)
- AKAP13 (A-kinase anchoring protein 13)
- ATP13A3 (ATPase 13A3)
- ERC2 (ELKS/RAB6-interacting/CAST family member 2)
- UGCG (UDP-glucose ceramide glucosyltransferase)
- PTN (pleiotrophin)
- ANKRD36 (ankyrin repeat domain 36)
- CAND1 (cullin associated and neddylation dissociated 1)
- AUTS2 (activator of transcription and developmental regulator AUTS2)
- BIRC6 (baculoviral IAP repeat containing 6)
- UBR5 (ubiquitin protein ligase E3 component n-recognin 5)
- RAB8B (RAB8B, member RAS oncogene family)
- DENND5A (DENN domain containing 5A)
- YWHAZ (tyrosine 3-monooxygenase/tryptophan 5-monooxygenase activation protein zeta)
- NUCKS1 (nuclear casein kinase and cyclin dependent kinase substrate 1)
- H3-3B (H3.3 histone B)
- ZMIZ1 (zinc finger MIZ-type containing 1)
- PDPK1 (3-phosphoinositide dependent protein kinase 1)
- TVP23C-CDRT4 (TVP23C-CDRT4 readthrough)
- PNRC1 (proline rich nuclear receptor coactivator 1)
- AHNAK (AHNAK nucleoprotein)
- LGALS3 (galectin 3)
- PAFAH1B1 (platelet activating factor acetylhydrolase 1b regulatory subunit 1)
- FNDC3B (fibronectin type III domain containing 3B)
- RNF24 (ring finger protein 24)
- PHC3 (polyhomeotic homolog 3)
- COL3A1 (collagen type III alpha 1 chain)
- MARCHF6 (membrane associated ring-CH-type finger 6)
- TFG (trafficking from ER to golgi regulator)
- TENT2 (terminal nucleotidyltransferase 2)
- MAP3K2 (mitogen-activated protein kinase kinase kinase 2)
- AVL9 (AVL9 cell migration associated)
- BRWD3 (bromodomain and WD repeat domain containing 3)
- RICTOR (RPTOR independent companion of MTOR complex 2)
- SF3B2 (splicing factor 3b subunit 2)
- GNAI3 (G protein subunit alpha i3)
- ANXA1 (annexin A1)
- WAC (WW domain containing adaptor with coiled-coil)
- PLOD2 (procollagen-lysine,2-oxoglutarate 5-dioxygenase 2)
- RASA2 (RAS p21 protein activator 2)
- PREPL (prolyl endopeptidase like)
- MYCBP2 (MYC binding protein 2)
- THRAP3 (thyroid hormone receptor associated protein 3)
- RAD23B (RAD23 nucleotide excision repair protein B)
- RBFOX2 (RNA binding fox-1 homolog 2)
- ITGA5 (integrin subunit alpha 5)
- KMT2E (lysine methyltransferase 2E (inactive))
- TRAPPC11 (trafficking protein particle complex subunit 11)
- SECISBP2L (SECIS binding protein 2 like)
- INSIG2 (insulin induced gene 2)
- MAP3K13 (mitogen-activated protein kinase kinase kinase 13)
- YWHAQ (tyrosine 3-monooxygenase/tryptophan 5-monooxygenase activation protein theta)
- SKAP2 (src kinase associated phosphoprotein 2)
- ROCK1 (Rho associated coiled-coil containing protein kinase 1)
- SOCS5 (suppressor of cytokine signaling 5)
- NPEPPS (aminopeptidase puromycin sensitive)

Decreased expression (100):
IGFBP3, CXCL8, VIM, TMSB10, FN1, CDH13, MT2A, IL6, POTEF, AKAP12, ZC3HAV1, SERPINE1, TMEM158, STC1, COL6A1, SEMA5A, PKM, EGR1, RUNX1, ITGA2, ECE1, GLIS3, AGAP1, HM13, F3,
HSP90AA1, TAX1BP1, ACTG1, RABGEF1, HMGA2, FTL, MYO1E, SLC4A7, ASH1L, PSD3, LMAN1, MCL1, RPLP1, LSAMP, RAI14, RPL35A, TGFBI, IMMP2L, LIMS1, CDK6, TOP1, ANLN, LDHA, TNS3, PHLDA1,
PDE4D, SERPINE2, LAMB3, VCL, INTS6, NAV2, GLG1, TPM1, PTGS2, COL7A1, CSNK1A1, MAML3, PRSS23, BRAF, CBX3, RPL37, BRD2, ZMYND8, DOCK5, COL6A2, DDX17, TBL1XR1, HNRNPC, SPARC, MACF1,
CUL4A, ERRFI1, RPL11, ABL2, SDK1, NABP1, FAM107B, PLOD1, SAMD4A, PUM2, TOP2A, PARD3, RAB5A, LOX, RRBP1, SEPTIN2, NAV1, SON, COL5A1, SP100, CSNK1E, ARIH1, GFPT1, ANTXR2, MTDH

Gene list: Trametinib (DMSO_SW 1088
Trametinib (DMSO perturbation in SW 1088 cell line (Tahoe Therapeutics)
